Set: CRCGN012_HEPG2_24H:L05
Species: Homo sapiens
Database: Harmonizome dataset Carcinogenome Chemical Perturbation Carcinogenicity Signatures
Description: l-ascorbic acid 2.5 um perturbation at 24 h in HEPG2 (Carcinogenome)
Set type: small molecule perturbation
Association: gene-small molecule perturbation associations by differential expression of gene following small molecule perturbation
Measurement: gene expression by L1000 assay

Increased expression (29):
- CIAO3 (cytosolic iron-sulfur assembly component 3)
- NUDT9 (nudix hydrolase 9)
- PRR15L (proline rich 15 like)
- BLMH (bleomycin hydrolase)
- RPP38 (ribonuclease P/MRP subunit p38)
- MYLK (myosin light chain kinase)
- ATP11B (ATPase phospholipid transporting 11B (putative))
- INPP4B (inositol polyphosphate-4-phosphatase type II B)
- DYNLT3 (dynein light chain Tctex-type 3)
- NR3C1 (nuclear receptor subfamily 3 group C member 1)
- RPL39L (ribosomal protein L39 like)
- E2F2 (E2F transcription factor 2)
- CXCR4 (C-X-C motif chemokine receptor 4)
- CSK (C-terminal Src kinase)
- VAV3 (vav guanine nucleotide exchange factor 3)
- GPATCH8 (G-patch domain containing 8)
- CCL2 (C-C motif chemokine ligand 2)
- GSTZ1 (glutathione S-transferase zeta 1)
- KDM5A (lysine demethylase 5A)
- TIAM1 (TIAM Rac1 associated GEF 1)
- MKNK1 (MAPK interacting serine/threonine kinase 1)
- ABHD6 (abhydrolase domain containing 6, acylglycerol lipase)
- RXYLT1 (ribitol xylosyltransferase 1)
- CARMIL1 (capping protein regulator and myosin 1 linker 1)
- GNAI1 (G protein subunit alpha i1)
- NFATC4 (nuclear factor of activated T cells 4)
- GPER1 (G protein-coupled estrogen receptor 1)
- GDPD3 (glycerophosphodiester phosphodiesterase domain containing 3)
- KATNIP (katanin interacting protein)

Decreased expression (13):
VAT1, MRPS2, ADI1, CHMP4B, TARBP1, PTPRK, LSM5, CCNB2, CTSD, YKT6, GDF15, HMG20B, RFC2
